AA-99-HG96_0.01uM
Homo sapiens, Harmonizome dataset NIBR DRUG-seq U2OS MoA Box Gene Expression Profiles

Dose=0.01uM, Amperozide, Dopamine D2 Antagonists;5-HT2A Antagonists targeting HTR1E, HTR1F (Novartis, 73333)

Link: https://pubchem.ncbi.nlm.nih.gov/compound/73333
Set type: drug perturbation
Association: gene-drug perturbation associations by differential expression of gene following drug perturbation
Measurement: gene expression by RNA-seq

Increased expression (2):
RPS10-NUDT3 FMO4

Decreased expression (2):
HIRA, HNRNPA2B1
